Gene list: CPC014 PHH 24H-BRD-K40175214-10.0
Species: Homo sapiens
Database: Enrichr library LINCS L1000 Chem Pert
Set type: genes differentially expressed after treatment with a drug or compound
Resource: https://clue.io/

Up-regulated or higher (45):
- AGXT (alanine--glyoxylate aminotransferase)
- ARHGAP19 (Rho GTPase activating protein 19)
- ARHGAP22 (Rho GTPase activating protein 22)
- ART3 (ADP-ribosyltransferase 3 (inactive))
- ASAP3 (ArfGAP with SH3 domain, ankyrin repeat and PH domain 3)
- BHMT (betaine--homocysteine S-methyltransferase)
- C11orf71 (chromosome 11 open reading frame 71)
- CACNG5 (calcium voltage-gated channel auxiliary subunit gamma 5)
- CALM1 (calmodulin 1)
- CAPN1 (calpain 1)
- CASP6 (caspase 6)
- CCDC59 (coiled-coil domain containing 59)
- CHIC2 (cysteine rich hydrophobic domain 2)
- CHM (CHM Rab escort protein)
- CHRNG (cholinergic receptor nicotinic gamma subunit)
- CLEC16A (C-type lectin domain containing 16A)
- COL1A2 (collagen type I alpha 2 chain)
- COMT (catechol-O-methyltransferase)
- CROCC (ciliary rootlet coiled-coil, rootletin)
- CYP3A7 (cytochrome P450 family 3 subfamily A member 7)
- CYP4A11 (cytochrome P450 family 4 subfamily A member 11)
- DARS1 (aspartyl-tRNA synthetase 1)
- DBT (dihydrolipoamide branched chain transacylase E2)
- DERA (deoxyribose-phosphate aldolase)
- DPT (dermatopontin)
- ERG (ETS transcription factor ERG)
- F3 (coagulation factor III, tissue factor)
- FRS2 (fibroblast growth factor receptor substrate 2)
- HIF1A (hypoxia inducible factor 1 subunit alpha)
- HOXA2 (homeobox A2)
- ICAM3 (intercellular adhesion molecule 3)
- IFT122 (intraflagellar transport 122)
- JPT2 (Jupiter microtubule associated homolog 2)
- KCNQ1 (potassium voltage-gated channel subfamily Q member 1)
- MAP2K5 (mitogen-activated protein kinase kinase 5)
- MPC2 (mitochondrial pyruvate carrier 2)
- NPHP4 (nephrocystin 4)
- NR4A3 (nuclear receptor subfamily 4 group A member 3)
- PRCP (prolylcarboxypeptidase)
- SKP1 (S-phase kinase associated protein 1)
- SMNDC1 (survival motor neuron domain containing 1)
- SNHG20 (small nucleolar RNA host gene 20)
- TP53 (tumor protein p53)
- XIST (X inactive specific transcript)
- ZNF33B (zinc finger protein 33B)

Down-regulated or lower (82):
- ZNHIT6 (zinc finger HIT-type containing 6)
- ZSCAN2 (zinc finger and SCAN domain containing 2)
- B3GALT1 (beta-1,3-galactosyltransferase 1)
- IQSEC3 (IQ motif and Sec7 domain ArfGEF 3)
- TICAM1 (TIR domain containing adaptor molecule 1)
- ADAMTS8 (ADAM metallopeptidase with thrombospondin type 1 motif 8)
- GAR1 (GAR1 ribonucleoprotein)
- APOC4 (apolipoprotein C4)
- AIF1 (allograft inflammatory factor 1)
- RAI14 (retinoic acid induced 14)
- BATF (basic leucine zipper ATF-like transcription factor)
- CLSTN1 (calsyntenin 1)
- TMEM230 (transmembrane protein 230)
- CNOT4 (CCR4-NOT transcription complex subunit 4)
- HLA-DMA (major histocompatibility complex, class II, DM alpha)
- DUSP4 (dual specificity phosphatase 4)
- ATP9A (ATPase phospholipid transporting 9A)
- CDC14B (cell division cycle 14B)
- ARHGAP33 (Rho GTPase activating protein 33)
- CD320 (CD320 molecule)
- ADCY9 (adenylate cyclase 9)
- ANKRD36BP2 (ankyrin repeat domain 36B pseudogene 2)
- HLA-DRA (major histocompatibility complex, class II, DR alpha)
- CAPRIN2 (caprin family member 2)
- ALDH9A1 (aldehyde dehydrogenase 9 family member A1)
- AK2 (adenylate kinase 2)
- BAD (BCL2 associated agonist of cell death)
- OR7C1 (olfactory receptor family 7 subfamily C member 1)
- GNG5 (G protein subunit gamma 5)
- ANXA11 (annexin A11)
- EVL (Enah/Vasp-like)
- EPRS1 (glutamyl-prolyl-tRNA synthetase 1)
- EIF5A (eukaryotic translation initiation factor 5A)
- AKTIP (AKT interacting protein)
- CLN5 (CLN5 lysosomal BMP synthase)
- CDK2 (cyclin dependent kinase 2)
- DNAJC9 (DnaJ heat shock protein family (Hsp40) member C9)
- CBFA2T2 (CBFA2/RUNX1 partner transcriptional co-repressor 2)
- CA12 (carbonic anhydrase 12)
- ADAM3A (ADAM metallopeptidase domain 3A (pseudogene))
- FRMPD1 (FERM and PDZ domain containing 1)
- ASGR2 (asialoglycoprotein receptor 2)
- BNC2 (basonuclin zinc finger protein 2)
- ABHD6 (abhydrolase domain containing 6, acylglycerol lipase)
- LMF2 (lipase maturation factor 2)
- FAM149B1 (family with sequence similarity 149 member B1)
- PIN1 (peptidylprolyl cis/trans isomerase, NIMA-interacting 1)
- PAK6 (p21 (RAC1) activated kinase 6)
- FGA (fibrinogen alpha chain)
- APOE (apolipoprotein E)
- NAXD (NAD(P)HX dehydratase)
- ZNF79 (zinc finger protein 79)
- CLEC7A (C-type lectin domain containing 7A)
- ZNF787 (zinc finger protein 787)
- FOSL1 (FOS like 1, AP-1 transcription factor subunit)
- ENPP1 (ectonucleotide pyrophosphatase/phosphodiesterase 1)
- IDH2 (isocitrate dehydrogenase (NADP(+)) 2)
- CD55 (CD55 molecule (Cromer blood group))
- RETREG2 (reticulophagy regulator family member 2)
- CRB1 (crumbs cell polarity complex component 1)
- LINC01565 (long independently transcribed non-coding RNA 1565)
- GPRASP3 (G protein-coupled receptor associated sorting protein family member 3)
- ZNHIT3 (zinc finger HIT-type containing 3)
- APOC1 (apolipoprotein C1)
- ARHGAP28 (Rho GTPase activating protein 28)
- CD163 (CD163 molecule)
- ABCB1 (ATP binding cassette subfamily B member 1)
- HBB (hemoglobin subunit beta)
- STAT5B (signal transducer and activator of transcription 5B)
- SCP2 (sterol carrier protein 2)
- GAS2 (growth arrest specific 2)
- ZDHHC6 (zDHHC palmitoyltransferase 6)
- BCL2L13 (BCL2 like 13)
- LRP3 (LDL receptor related protein 3)
- NRG1 (neuregulin 1)
- ZNF329 (zinc finger protein 329)
- APMAP (adipocyte plasma membrane associated protein)
- ALMS1 (ALMS1 centrosome and basal body associated protein)
- ATXN7L1 (ataxin 7 like 1)
- CIAO3 (cytosolic iron-sulfur assembly component 3)
- KLF15 (KLF transcription factor 15)
- ITGA8 (integrin subunit alpha 8)
